Organism: Homo sapiens
Source: Enrichr library HDSigDB Human 2021
Set type: gene signatures collected for Huntington's disease research
Resource: https://www.hdinhd.org/

Genes (138):
ACTB, ACTG1, ADCY5, AKAP11, ALCAM, APC, APLP1, APLP2, APOD, APOE, APP, ARL6IP1, ATP1A3, ATP1B1, ATP2A2, ATP5F1B, ATP6AP2, ATP6V0C, ATP8A1, BEX1, BEX2, BSG, CACNA2D1, CADM2, CALM1,
CALM2, CALM3, CALR, CALY, CD47, CD81, CDC42, CDC50A, CEP70, CKB, CLSTN1, CLTC, COX4I1, COX5A, COX7A2, COX7A2P2, COXFA4, CPE, CST3, DDX24, EIF1, EIF3A, EIF4G2, ELMOD1, EPHA4,
FKBP1A, FKBP1C, FTH1, FUT9, G3BP2, GABRB3, GAPDH, GAS5, GNAS, GPR88, GPRASP1, HSP90AA1, HSP90AA4P, HSP90AB1, HSP90AB3P, ITFG1, ITM2B, LDHB, LNPEP, LY6H, MAGED1, MAP1B, MT-CYB, MT-ND2, MYL6,
NALCN, NCEH1, NCKAP1, NDFIP1, NDFIP2, NDUFC2, NDUFC2-KCTD14, NLGN1, NME7, NORAD, NR4A2, NRGN, NSG2, PAFAH1B1, PCSK1N, PENK, PJA2, PLP1, PLPPR4, PPP3CA, PRKACB, PRNP, PSAP, PTGDS, PTN,
RABAC1, RANBP2, RPS14, RTN1, RTN3, RTN4, SCD, SCG2, SCG5, SEPTIN7, SERINC1, SETD2, SLC25A4, SYT11, TAC1, TAX1BP1, TCAF1, TECR, THY1, TM9SF3, TMEM59, TMOD2, TOMM20, TOMM70, TPT1,
TPT1P8, TRIP12, TSPAN3, TSPAN7, TUBA1A, TUBA1B, UBB, UBC, USP14, USP9X, USP9Y, YWHAB, ZFR

Set: Genes Down-Regulated In R6/2 Mice Treated With AAV9-Eif2a-Nme1-EF2a-GFP Vs Control GSE141856
Study: GSE141856
